Organism: Homo sapiens
Source: Enrichr library LINCS L1000 Chem Pert Consensus Sigs
Set type: genes differentially expressed after treatment with a drug or compound
Resource: https://maayanlab.cloud/sigcom-lincs/#/Download

Up-regulated or higher (243):
A2M, ACAN, ACAT2, ACSL3, ACTB, ACTR2, ACVR1, ADA2, ADD3, AIDA, ALDH1A3, ALDH5A1, ALOX5AP, ANKRD17, AOC1, APLP2, APOD, AQP1, AREG, ATP2B4, BCL11A, BCL6, BCL7B, BRD2, BRD4,
CA12, CAB39, CCL19, CD93, CDK6, CDKN2A, CEACAM1, CEACAM5, CHGB, CHST2, CITED2, CLTB, COXFA4L2, CRYAB, CRYBG1, CTSB, CTSG, CTSZ, CXCL3, CXCL5, CYB5R2, CYCS, CYP51A1, DCK, DCP2,
DDAH1, DEFB1, DFFB, DHRS3, DKK1, DMTF1, DUOX2, DYNLL1, DYRK2, EEF1A2, EFNA1, EIF1B, ELANE, ENPP2, EPN2, FABP4, FAM117A, FERMT1, FN1, G0S2, GALNT14, GLUL, GLYR1, GNA11, GPSM2,
GPX7, GSTM3, GSTT1, GULP1, HACD1, HDDC2, HDGFL3, HIP1, HK2, HP, HSD11B1, HSPA12A, IGFBP2, IL1R2, IL7R, INHBA, IRF1, ITGB1BP1, IVNS1ABP, KANK1, KCNH2, KCTD3, KIF20A, KLF1, KLK11,
KLK3, KLK6, KRCC1, KRT17, KRT19, KRT23, KRT6A, L1CAM, LAP3, LDOC1, LEF1, LOX, LPP, LRP8, LSM5, LUM, LY75, LYZ, MAP2K6, MED13, MME, MMP12, MMP9, MPO, MRPS2,
MSRA, MT1G, MT1H, MT1M, MTCL1, MUC2, MYOF, NDRG1, NEDD4, NFE2, NKX3-1, NOX4, NQO1, NRXN2, NSF, NVL, OAT, OLFM4, OPN3, P4HA2, PAEP, PALLD, PARL, PARVA, PCDH9,
PDCD4, PDE10A, PDHX, PDZK1IP1, PFKP, PHLDA2, PICALM, PIP4K2B, PLAAT1, PLAU, PLCB4, PLEKHF2, PLEKHJ1, PLIN2, PLN, POSTN, PRKAG2, PRKCA, PRTN3, PTGER2, PTPRO, RARRES1, RGCC, RGS10, RMND5A,
RNASE6, RPA3, S100A10, S100A11, S100A2, S100A6, S100A8, SAT1, SCML1, SCN3A, SCRG1, SERINC5, SERPINA1, SERPINF1, SERTAD2, SESN1, SGCB, SH3BP5, SLC26A2, SLC2A1, SLC2A5, SLC35E3, SLC39A8, SLC3A1, SLC6A8,
SOCS3, SORBS1, SORD, SORL1, SPINK1, SPOCK1, SPP1, SQOR, STAT1, STC2, STK38, STMN4, SULF1, SUSD5, SUV39H1, SYK, TERF2, TFR2, TGM2, THBS2, THBS4, TIAM1, TIMM9, TLR4, TMEM176B,
TNFRSF11B, TPD52L2, TRIB2, TRIM14, TRIM29, TUBB2A, UBA6, UBQLN2, USP7, VCAN, VDAC1, VPREB3, XPNPEP1, XYLT1, YME1L1, YWHAH, ZBTB18, ZDHHC6

Down-regulated or lower (249):
RNASE1, CALML5, IFI44L, MYO5C, NEDD9, ACKR3, LSR, FGF13, GNG12, GOLM1, FABP7, AQP3, HTRA1, EPHB4, EBI3, TCIM, TM2D3, NCALD, DST, FRZB, GUSB, GNG11, STAB1, ATF3, ARHGEF40,
GSTA4, TLE4, BMPR1A, MECOM, BMP2, LGR4, GNLY, NRIP1, TYRP1, PNMA2, PEX11A, OAS1, PUF60, DCLK1, HMGCS2, PODXL, SPON1, EIF3G, PLAGL1, CCND2, HLA-DQA1, CADM1, HMGXB4, GLDC, NR4A1,
GOLGA8A, VLDLR, SLC19A2, SGK1, RCAN2, NDUFS6, PECR, COL3A1, MAN1C1, PPFIBP2, SIK1, SRPX, GOLT1B, DUSP22, FGFR2, MAPKAPK5, NPIPB3, TLE1, ID3, GPC3, IFNG, TOX3, IFIT1, MSX1, SPRY1,
TPBG, ANOS1, PLA2G4C, CCNB1IP1, INTS13, TSPAN4, GAS1, RGS3, RET, SDCBP, SLPI, ANXA5, SERHL2, RFC5, CENPE, RASGRP1, ZNF266, CRIP2, HEBP1, FGFR4, TKT, RPIA, TMEM63A, HOPX, CASP7,
ZNF264, POGLUT2, RAB11FIP1, ABHD6, ITFG1, CD320, APOBEC3G, NUP85, DUSP11, SMAD1, SAMSN1, DAPK1, PLOD1, HACD3, ATP6V1H, PTMS, IMPA1, DHDDS, IFT57, PLA2G15, C2CD5, NPY1R, NANOG, LRBA, ZNF586,
TBC1D8, PLD3, TACC1, MFAP4, PRKCSH, IMPDH2, HHEX, GCN1, CA2, NCOA2, GPX1, BSG, GATM, IL11RA, MEIS1, ADH5, DHRS2, ZNF587, NETO2, PIGT, FST, ARGLU1, JAG1, VWF, PLEKHA5,
ICAM2, PITPNC1, MERTK, LAMB2, BDH2, SLAMF1, HMG20B, PDGFRL, ARHGEF7, NLRP2, MXRA7, ARHGDIB, THBD, SLAMF7, CAV1, NR1H2, RALA, RCBTB2, CLEC3B, EIF5A, SCPEP1, SHB, PHKA1, SPAG1, RNF167,
ELOVL2, WLS, MLLT3, FAR2, NRCAM, SEPHS2, DGLUCY, NUSAP1, PITPNB, TNNT1, JAM3, SCD5, CAPRIN2, DUSP2, HPSE, FZD5, HSPA6, BIRC3, TJP2, KMO, SHOX2, FOXD1, GUCY1A1, AGTR1, ADGRE1,
NCOA4, ALDH1A2, COL4A3, PTCH1, LIMCH1, TCEA1, RESF1, CISD1, MAPRE1, FGFR3, CACNA2D2, AKR7A2, VPS37B, PDGFD, PCCB, EPHX1, DMD, MTA1, SORBS3, VIM, PAK4, PTK2, TES, LRRC17, RFX5,
NOVA1, SMYD3, LRIG1, MFAP2, RFC2, ENTPD1, TPD52, ALDH2, IGF2BP3, PLS3, AHCY, PBX1, TARBP1, GNA15, NR3C1, RORA, GSTZ1, ANXA6, SH3BGRL, PHC1, ENPP4, KRT7, TSPAN12, ST6GALNAC2

Gene set: Myclobutanil
